Danazol-2000 mg/kg in CMC-Rat-Liver-3d
Rattus norvegicus, Enrichr library DrugMatrix

Set type: genes differentially expressed in rat or human cells and tissues after a compound
Resource: https://ntp.niehs.nih.gov/drugmatrix/

Up-regulated or higher (317):
Mpst Slc37a4 Tmem176a Eif4a1 Rpsa Pnrc1 Tsen34 Ahcy Canx Acly Bkgd Psme1 Gadd45a Acaa1b Vps51 Reep6 Cyp3a18 Slc25a25 Ldhal1 Rnf5 Depp1 Adh4 Ugdh Aox1 Ndufb11
Pold4 Shmt2 Ca3 Hoga1 Rab5if Aadac Sephs2 Rps20 Rnf139 Ugp2 Slc22a18 Mal2 Ccdc167 Nipsnap1 Hprt1 Klf6 Grpel1 Polg2 Ywhah Sigmar1 Wbp2 Pemt Timm23 Herpud1 Gstm1 Gsta3
Ebpl Uox Pigr Yipf1 Hao2 Gchfr Eci3 Cpn1 Psmd2 Mrps23 Sc5d Serpina3n Rpl12 Mbl1 Srsf5 Ethe1 Ugt2b15 Mrpl32 Cavin3 Gemin6 Cxcl1 Ube2b Cyp2c6 Tbca Atf3
Tor1aip1 Pnpla2 Ndufb5 Clk4 Hadhb RGD1564906 Sec11a Timm13 Tbce LOC120101643 Gnpnat1 Rpl10 Slc39a4 Pcca Btg2 Cpeb4 Myh9 Haao Mat1a Srsf11 Msrb1 Nubp1 Cltc Khk Slc22a1
G3bp2 Ddc P4hb Slc6a13 Mrpl15 Anp32a Gars1 Tgfbr1 Ttn Abcc2 Abat Acadvl Abcb6 Gck Tube1 Ca5a G6pc1 Acads Csad RGD1561181 Txndc15 Ier2 Acsl4 Apoa1 Prdx2
Dhtkd1 Nnt Rps10 Hmgcs1 Junb Fads1 Sdf2l1 Uqcrc2 Chac1 Pdia3 Psmd3 Rhoa Tsku Atp5f1d Acox1 Arl5a Ctsc Erp29 Osgin1 Cyb5a SULT1C1 Ssr2 Dnpep Pbld1 Apoe
Kgd4 Rps19 Akr7a3 Zfp36l1 Fbxw11 Inmt Tat Lhpp Otc Hrg C4bpa Cpt2 Cops4 Gstt3 Trap1 Acsl3 Rpl10a Ammecr1l Pef1 Afg3l2 Dram2 Ndufb8 Psmb7 C18h18orf32 Pdk1
Akr1d1 Eif5 Ubl3 Dohh Orm1 Slc27a2 Acadl S100a16 Nipsnap3a Gsta2 Cyp3a23-3a1 Babam2 Tspan12 Zfp36 Fkbp11 Suclg1 Zfp260 Selenof Dnajc15 Decr1 Cul3 Inhbe Ggh Cxcl10 Nr0b2
Cth Rps11 Cebpa Cycs Mmp2 Swi5 Rack1 Pccb Scp2 Gda Xylb Hadh Rpl39 Cope Sccpdh Cyp2c22 Serpina10 Ttc1 Copb2 HSD3B Adi1 Dus1l Fndc3a Akr1a1 Nqo1
Nme2 UGT1A6 Tmem14c Acsm2 Nr1h4 Macrod1 Atp5pb Slc25a20 Dusp11 Gclm Acox2 Ldhd Clu Ephx1 Stap2 Pdia4 Tarbp2 Acad8 Npm1 Sec11c Hmga2 Pgrmc1 Serp1 Lias Psma4
Ppm1b Cpq Acaa2 Sephs1 Slc22a7 Arf5 Gsr Apoa5 Nptxr Rpl6 Nfe2l2 Psma6 Hspa8 Hsd3b7 Mrpl16 Tfrc Prdx1 Lrp11 Bsg Ces1e Fkbp1a Mdh2 Plrg1 Fos Mrpl14
Glyatl2 Sod2 Gc Marchf6 Slc38a2 Sult1e1 Lamtor2 Gdi2 Serpina3c Adora3 Emc3 Copa Tmem53 Cyp2a2 Trappc6a Vps29 Cbr4 Hpn C5h1orf210 Nlgn2 Thnsl2 Chka Dlat Mrpl17 Agxt2
Jun Pck1 Pdk4 Rab11a Slco1a1 Me1 Ltbp4 Prdx4 Hsd17b2 Scn4a Tacr1 Isyna1 Mrpl9 Gstp1 Ndufs7 Ephx2

Down-regulated or lower (283):
Aadat, Abcb11, Acadm, Acp2, Acss2, Acta2, Adhfe1, Ak2, Akap4, Akr1c14, Alas2, Alb, Aldh6a1, Amfr, Ang, Ankrd13c, Apcs, Apoa2, Apoc1, Araf, As3mt, Asgr1, Atp5f1a, Atp5f1c, Atp5mc1,
Atp5mc3, Avpr1a, Azgp1, Bach1, Banf1, Bckdhb, C1qa, C1qb, C1qc, C1s, C2, C3, C4bpb, Calm3, Cbs, Ccl22, Ccl6, Cd302, Cd74, Cdh1, Cdh17, Cdo1, Cdv3l1, Cela1, Ces1c,
Cfi, Chdh, Chpt1, Chst10, Cideb, Cisd1, Clcn1, Clpx, Clta, Cmbl, Comt, Cops9, Cp, Cpb2, Creg1, Csrp1, Ctdsp1, Ctsl, Cxcl12, Cxxc5, Cyp1a2, Cyp2c11, Cyp2e1, Cyp4f6, Cyp51,
Dcxr, Dgat2, Dmgdh, Dnajc3, Dnase1l3, Dynlt3, Ebp, Ece1, Echs1, Eef1b2, Eef1g, Eif3h, Eif5b-ps1, Enpp1, Esd, Etfb, F10, Faap24, Fabp1, Fam120a, Fbp1, Fcna, Fetub, Fgb, Fgfr2,
Fmo1, Ftcd, Fth1, Fyttd1, G0s2, Gabarap, Gamt, Gbe1, Gckr, Gjb1, Gls2, Glul, Gnmt, Grn, Hacl1, Hexa, HIST1H4B, Hmgb1, Hmgn1, Hnrnpm, Hp, Hsbp1, Hsd17b10, Hsd17b6, Hspa5,
Hspe1, Ibsp, Icam1, Id2, Igfbp3, Inpp5d, Insig2, Irf7, Isca2, Itih3, Itih4, Itm2c, Kank1, Pnp, Kmo, Kmt2b, Larp4b, Lcat, Ldha, Lipc, Lman1, Lmbrd1, LOC120102456, LOC498277, LOC679725,
Lypla2, Man1a1, Map2k5, Mgat3, Mgat4b, Mgmt, Mgst1, Mrfap1, Mrpl27, Mrps5, Msmo1, Mtarc2, Napa, Ndufa3, Ndufb7, Ndufv2, Nfib, Nit1, Nlrp6, Nop10, Npc2, Nrbp2, Nrep, Nsdhl, Nt5e,
Oaf, Oas1k, Os9, Pabir1, Pacc1, Pah, Papss2, Pecr, Perp, Pex5, Pgam1, Pkig, Pklr, Plbd1, Plbd2, Plpp3, Pmvk, Pon2, Popdc2, Ppp1r3c, Proc, Prodh1, Prph, Psma2, Psmb4,
Psme2, Pts, Pttg1ip, Pxmp2, Ran, Rarres2, Rbp1, Rcl1, Rdh7, Retsat, RGD1309362, RGD1565157, RGD1565889, Rida, Rnase4, Rpl23, Rpl29, Rpl35a, Rps6, Rps8, RT1-Da, Sar1b, Sdc2, Sdhb, Selenoh,
Selenop, Serpina11, Serpina3m, Serpind1, Serping1, Sert1, Slc10a1, Slc38a4, Slc7a9, Slco2b1, Slpi, Smad5, Smim14, Smpd1, Smpdl3a, Snx3, Son, Sparc, Spcs3, Spop, Spp2, St3gal6, Stard10, Stat2, Stmn1,
Stmp1, Sts, Sult1a1, Sult2a1, Sumo3, Syvn1, Tgoln2, Tm9sf2, Tmed9, Tmem150a, Tmem183a, Tprg1l, Tpt1, Tram1, Tsc22d1, Tspan31, Tubb4b, Txn1, Uqcrh, Urah, Uso1, Usp18, Vdac3, Vmp1, Vtn,
Wbp1l, Wfdc2, Xpc, Xpo7, Ybx1, Ybx3, Zc3h15-ps3, Zfand6
